# Up-regulated Genes In Corrected iPSCs Vs HD iPSCs GSE93767

Organism: Homo sapiens
Source: Enrichr library HDSigDB Human 2021
Set type: gene signatures collected for Huntington's disease research
Resource: https://www.hdinhd.org/

Genes (321):
ABAT, ABCA3, ABCC6, ABCC8, ACSF2, ACSL5, ACVRL1, ADAMTS7, ADGRG1, ADSS1, AHNAK2, ALDH5A1, AMN1, AMY1A, AMY1B, AMY1C, AMY2A, AMY2B, ANGPTL4, AOC2, APLP1, APOBEC3B, APOBEC3D, APOBEC3F, APOBEC3G,
APOBEC3H, ARHGEF17, ARL3, AS3MT, ASGR1, ATP12A, ATP1B2, ATP8B3, BCAN, BCL6, BEND6, BGN, BTG2, C1QL1, C5, CACNA2D1, CACNB2, CCDC146, CCDC191, CDA, CDC42EP5, CDK18, CDKN1A, CEACAM1, CEACAM5,
CEACAM6, CEACAM7, CELF5, CEP112, CERCAM, CIMAP1D, CLIC6, CLPSL2, CNGA1, CNNM4, CNTNAP1, COL24A1, CPLX4, CREBRF, CTBS, CTCFL, CTSH, CUL7, CYP11A1, CYP2E1, CYP2F1, CYP2F2P, CYSRT1, DACT3, DENND4A,
DGKA, DHRS2, DHTKD1, DIP2A, DNAAF9, DROSHA, EFEMP1, EFHD1, EFNA1, ERCC1, ESRRG, FAM107A, FAM229B, FARP2, FBXW12, FBXW8, FHIP2B, FMO4, FOLR1, FOSB, FOXC2, FREM2, FSD2, GARNL3, GDF15,
GNG7, GOLGA1, GRM8, GUCA1B, H2AJ, HBQ1, HCK, HDAC11, HDAC7, HRC, HS1BP3, HSPA12A, IFTAP, IGIP, IL10RB, IL11RA, IL17C, IL21R, IL33R, INSL3, IP6K3, KANK4, KATNAL2, KBTBD3, KCNIP1,
KCNJ2, KIR2DL1, KIR2DL2, KIR2DL3, KIR2DL4, KIR2DL5A, KIR2DL5B, KIR2DP1, KIR2DS1, KIR2DS2, KIR2DS3, KIR2DS4, KIR2DS5, KIR3DL1, KIR3DL2, KIR3DL3, KIR3DP1, KIR3DS1, KLF9, KLHL29, KLK10, KRCC1, LEMD1, LEPR, LINGO2,
LOXL4, LPIN1, LRRCC1, LTB, MACROD1, MACROH2A2, MAOB, MAP3K20, MAPK4, MEDAG, MEIOB, MFNG, MGARP, MGAT4A, MICA, MICB, MIR218-2, MMP11, MOGAT1, MRNIP, MSH5, MST1, MST1L, MVP, NCCRP1,
NDNF, NFKB2, NGEF, NHLH2, NIN, NMNAT3, NOD1, NPTX1, NTF4, NUDT18, NUDT6, NUDT7, OBSL1, ODAD3, OPHN1, OPN3, OSCAR, PABPC1L2B, PAMR1, PAQR6, PARP8, PATJ, PCED1A, PHLDA1, PHYH,
PIP5KL1, PKD1L2, PLAAT3, PMM1, POLD4, POLR3GL, PPIL6, PPP1R3F, PPP2R5C, PRELID2, PRICKLE3, PRKCH, PRTN3, PSG1, PSG3, PSG4, PSG6, PSG7, PSG8, PSG9, PTGDS, PTGR1, PTH2, PTP4A1, PTPN3,
PTPN5, PTPRE, RAB26, RAB37, RAC2, RADIL, RBBP6, RBKS, RCCD1, RDH16, RDM1, REEP6, RFX2, RHOBTB3, RIPPLY3, RLN1, RLN2, RNASE4, RRM2, SCARA3, SDHAF4, SEMA4G, SH3RF3, SHD, SIL1,
SLC12A5, SLC16A3, SLC25A35, SLC27A1, SLC48A1, SLC67A1, SLC9B2, SLCO2A1, SLITRK2, SLX1A, SLX1B, SMAD6, SMIM19, SNORC, SOCS4, SORBS2, SPAG1, SPATA7, SPINK1, SPINK2, SPMIP8, SRSF1, SRSF10, SSPN, SULF1,
SULT2B1, SYCE2, SYNPR, SYTL1, TBC1D8, TCIRG1, TDRD5, TENT5A, TESK2, TEX11, TM6SF2, TMCC2, TMEM170B, TMEM175, TMEM266, TMEM42, TMEM68, TMEM8B, TNNI3, TRAPPC6A, TTC32, TTLL1, TYSND1, UGT3A1, UGT3A2,
UNC5A, UNC93A, UPK1A, UPK3B, USP32, USP6, VEPH1, WAS, WIPF1, YPEL1, ZBTB20, ZCCHC12, ZCCHC18, ZDHHC1, ZDHHC11, ZDHHC11B, ZFP2, ZFR2, ZNF25, ZNF483, ZNF688

Study: GSE93767
